Gene list: DDIT3 MUT MOUSE GSE2082 CREEDSID GENE 899
Species: Mus musculus
Database: Enrichr library TF Perturbations Followed by Expression
Study: GSE2082
Set type: genes differentially expressed after knockdown, knockout, mutation or overexpression of the named gene
Resource: http://www.ncbi.nlm.nih.gov/geo/

Up-regulated or higher (384):
Stat3 Ctsk Grina Mthfd2 Elob Vapa Gpr137b Pabpc1 Anxa5 Ptp4a2 Mprip Hsp90ab1 Tmem14c Cct4 Marchf6 Naxe Slc7a3 Atp6v0d1 U2af2 Golph3 Gas6 Fam98a Calm1 Lrrc58 Map6
P3h4 Psmd8 F2r Zdhhc16 Specc1 Slc39a7 Gaa Napa Rell1 Pdcd5 Herpud1 Jup Aebp1 Me1 Fstl1 Ak1 Cnot12 Asns Surf4 Tom1 Rhoa Psma3 Clic4 Dnajc10 Igf2
Gmppb Slc35b1 Tgfb1 Eif6 Col15a1 Cd164 Fkbp10 Iars1 Anp32b Sparc Eef2 Praf2 Cxxc5 Atp6v1b2 Ahnak Rxrb Nupr1 Pcolce Echs1 Pck2 Ndufa11 Edn1 Strap Msmo1 Mbnl1
Rhoq Hdlbp Fads1 Znhit1 Lasp1 Csrp2 Hmgcs1 Banf1 Slc12a4 Crlf1 Pawr Mfge8 Immp1l Prss23 Igfbp3 Ccdc80 Hpcal1 Cct7 Clptm1 C1qtnf3 Acot7 Mmp14 Cyb5r3 Lamp1 Atp6v1a
Slc66a3 Ugdh Tmem160 Rnf149 Pdia3 Slc20a1 Tagln H1f2 Timp1 Hbegf Trim28 App Chpf Marchf5 Capns1 Bhlhe40 Mmp9 Lars1 Ap1s1 Arhgdia Tesk1 Pgm2 Col7a1 Calm3 Maged1
Myh9 Sec13 Fkbp1a Col3a1 Yipf3 Fkbp9 Fzd2 Myadm Rbms1 Igfbp2 Uchl1 Mgp Actn4 Creb3l1 Gars1 Lamtor1 Ddb1 Anxa8 Inpp5a Akirin2 Cnn2 Tubb3 Snx6 Wsb2 Pgk1
Glo1 Tbrg1 Actg2 Pnrc2 Nisch Zfpm1 Atp6v1e1 Ndufa9 Nudt3 S100a11 Ndufs5 Ilk Oxct1 Qdpr Znrd2 Ldlr Hdgf Bag1 Lox Tnpo2 Cmpk1 Rhob Rabac1 Snai2 Cd81
Fxyd5 Ifrd1 Tgfb3 H2az1 Crtap Prrx2 Cars1 Rrbp1 Trpc4ap Wbp1l Cd200 Ndufv1 Akt1s1 Ctsd Ap2a2 Ltbp2 Flot1 Ltbp1 Anxa4 Azin1 Gorasp2 Sptan1 Pcdhga10 Ywhaz Txndc5
Sri Serpinh1 Nars1 Prkcsh Ckap4 Adam19 Smdt1 Cited2 Phldb2 Jpt1 Spsb1 Tmem223 Ifitm3 Psph Gpc1 P4ha2 Atp6v1g1 Extl3 Copb2 Dap Wdr83os Cstb Gabarap Tm7sf3 Rnf19b
Cxcl12 Selenot Sec31a Col4a1 Ostc Glmp Rcn1 Septin7 Brk1 Eng Klf6 Tspo Fbn1 Fos Smoc2 Vamp5 Emp1 Scamp3 Sun2 Cox17 Dync1h1 Ifi30 Itgb5 Itga5 Akap12
Ptp4a1 Pisd S100a10 Vamp8 Akr1a1 Nek7 Copz2 Arpc2 Cnpy2 Pkd2 Basp1 Cdipt Ctnnb1 Prkar1a Col8a1 Polr2k Ptms Tinagl1 Tubb2a Lmna Cx3cl1 Hnrnpl Rnf4 Kdelr3 Pdhb
Cdkn2b Ralbp1 Lrp1 Vasp Pla2g4a Col5a1 Nrep Bmp1 Unc50 Col4a2 Rcn2 Tsc22d1 Acaa2 Ier2 Eln Serpinf1 Crip1 Uqcrc1 Arf5 Sumo3 Slc1a4 Gfpt2 Mcfd2 Cbfb Septin9
Chd4 Aamp Plp2 Atp6v0b Mtch1 Ythdf1 Shisa5 Adgrl1 Ctsc Has2 Zfand6 Ap3s1 Actn1 Npc2 Ski Sptbn1 Cdk2ap1 Tgfb1i1 Fscn1 Jund Armcx2 Tagln2 Ncor2 Gnb2 Cog6
Plat Smim14 Tll1 Csnk1g2 Cavin1 Atp6v1d Marveld1 Myl12b Copa Rnf181 Rnf10 Arpc4 Slc7a5 Cacul1 Eif1 Phlda3 Dnaaf10 Lmo4 Pip4p2 Snx3 Snu13 Prdx6 Abcg2 Eif3c Gcsh
H19 Sgpl1 Csde1 Cyp1b1 Mdfic Tm9sf2 Coro1c Egr2 Ckb Ccnd3 Gsk3a Kctd10 Ptma Tfpi2 Ubap2 Ap2m1 Snd1 Rbp1 Cript Bpnt2 Tpp1 Rflnb Atp6v0c Rnasek Itm2c Bri3
Rragc Psat1 Tmod3 Ap3d1 Plin2 Rraga Ppp2r1a Kdelr1

Down-regulated or lower (174):
Aars1, Acta1, Acta2, Actb, Actg1, Adm, Anxa1, Arhgdib, Arl6ip1, Arpc1b, Arpc3, Atf5, Atp5f1c, Atp5if1, Atp6v0e2, Btg2, C1qa, C1qc, Ccl2, Ccl7, Ccn2, Ccn4, Ccnd2, Cd14, Cd52,
Cd53, Chchd10, Clta, Colgalt1, Cox7b, Cox7c, Crabp1, Csf1, Csrp1, Ctss, Cxcl1, Cxcl2, Cxcl5, Cyb5a, Ddit3, Dstn, Eef1a1, Eif4a3, Ereg, Erh, Errfi1, F3, Fgf7, Gapdh, Rgs16,
Glce, Glipr2, Glrx, H2ax, Higd2a, Hint1, Hk1, Hspa9, Hspg2, Htra1, Id1, Id2, Ier3, Igf2r, Il1a, Il1b, Il1rl1, Jtb, Kdelr2, Laptm4a, Lclat1, Ldha, Lgals3, Lpp, Lrrc8a,
Mars1, Mmp10, Mmp12, Mmp13, Mmp3, Mrpl17, MT2A, Mthfs, Myl12a, Naca, Nes, Nhp2, Nipsnap2, Npm1, Nr4a1, Nucleolin, Osmr, Park7, Pdha1, Pgam1, Plac8, Plk3, Pnp, Ppia, Prdx1,
Prnp, Cap1, Psma7, Rack1, Rad23b, Ran, Ranbp1, Rbm3, Rpl10, Rpl10a, Rpl13, Rpl18, Rpl19, Rpl21, Rpl23a, Rpl27a, Rpl28, Rpl3, Rpl34, Rpl36, Rpl37, Rpl41, Rpl5, Rpl6, Rpl7,
Rpl7a, Rpl8, Rplp0, Rplp1, Rps10, Rps15a, Rps17, Rps19, Rps2, Rps23, Rps26, Rps27a, Rps28, Rps7, S100a4, S100a6, SAA3P, Saraf, Sdc4, Selenof, Serpine1, Sgk1, Spp1, Slc39a1, Snrpd2,
Srsf5, Tgif1, Thbs2, Tmed9, Tmsb10, Tmsb4x, Tnfrsf11b, Tpbg, Tpt1, Tuba1b, Tuba1c, Tubb6, Twist2, Txnl4a, Ubb, Ubc, Uck2, Ugt1a10, Uqcrh, Uqcrq, Vcan, Vcp, Ybx1, Ybx3
